Organism: Homo sapiens
Source: Enrichr library Sciplex Drug Perturbation Signatures 2025
Set type: genes differentially expressed after treatment with a drug or compound
Resource: https://jaspar.elixir.no/

Up-regulated or higher (500):
ABCC3, ACACA, ACAP2, ACYP2, ADAM9, ADGRV1, AGO3, AGR2, AKAP12, AKAP13, AKT3, ALCAM, AMOTL1, AP2A1, APBB2, ARF4, ARHGAP18, ARHGAP32, ARHGEF28, ARID1B, ARL15, ARL5B, ARPC2, ARRDC2, ASXL2,
ATE1, ATG10, ATM, ATP8B1, ATXN7, AVPI1, B4GALT1, B4GALT4, BAZ2B, BCAS3, BCL2L13, BICC1, BMP6, BMPR1B, BMPR2, BPTF, BTBD2, BTBD9, C1D, CA12, CACNA1D, CACNB2, CADM1, CALCOCO2, CALU,
CAMK1D, CCDC125, CCNJL, CDC27, CDC42BPB, CDR2L, CEP112, CERS6, CHCHD3, CHD7, CHGB, CLTCL1, CNKSR2, CNOT10, CNTN1, CNTNAP3, COG7, CORO1C, CP, CPLANE1, CRTAP, CSNK1D, CSTPP1, CUL5, CXADR,
CYFIP2, CYP24A1, DAPK1, DCAF1, DCAF13, DCAF6, DCTN4, DDI2, DDX46, DENND4C, DENND5B, DIS3L2, DNAAF9, DNAJC7, DNM1, DPY19L1, DPYD, DSCAML1, DTD1, EBF1, EGR1, EHBP1, EIF2AK3, EIF4A1, ELF3,
ELMO1, EML4, ENOSF1, ENSA, EPAS1, EPS8, ERBB2, ERRFI1, ESCO1, ESYT2, ETNK1, ETS2, EXOC6, EXOC6B, EXT1, EYA4, EZR, FAM107B, FAM177A1, FAM193A, FARP2, FBXL17, FBXO11, FBXO16, FBXO17,
FBXW7, FER, FGA, FGB, FGD6, FGFR1, FGG, FHIT, FLOT2, FMN1, FMNL2, FN1, FNBP1, FNBP4, FNIP2, FOSB, FOSL1, FOXO3, FRK, FRMD5, FTO, G3BP1, GABRB3, GALM, GAREM1,
GARNL3, GBE1, GCNT2, GGA1, GLIS3, GMDS, GNG12, GOLGB1, GOLM2, GOLPH3, GORASP2, GPCPD1, GPRC5A, GRAMD1A, GSR, HABP4, HDAC8, HEATR1, HEATR5A, HERC2, HIP1, HM13, HNRNPR, HPGD, HS2ST1,
IFNAR2, IFT140, IGF1R, IGFBP3, INO80D, INPP4B, IP6K2, ITFG2, ITGA3, ITGA6, ITGB1, ITPR2, JAK1, JOSD1, JUN, KCNK1, KCTD20, KDM5A, KIAA0319L, KIAA1549, KIAA1958, KIF13B, KIF16B, KIFC3, KLHL5,
KMT2C, KMT5B, KPNA3, KYNU, LAMC1, LAPTM4B, LARP4, LDLRAD4, LGALS12, LGR4, LHPP, LINGO2, LITAF, LOC102724023, LPGAT1, LRMDA, LRRTM4, LTAP1, MACROH2A1, MAGI2, MAP1B, MAP2K5, MAP3K20, MAP3K8, MAPK6,
MAPK8, MARK2, MAST2, MEF2A, MEF2D, METAP2, METTL16, MGLL, MICU1, MIPOL1, MSI2, MTA3, MTG2, MTHFD1L, MTUS1, MUC5AC, MUC5B, MYO9A, NAV2, NAV3, NBAS, NBEA, NBEAL1, NBR1, NCKAP1,
NCKAP5, NCOA1, NCOA2, NCOA3, NCOA7, NCOR1, NEB, NEK9, NF1, NLN, NMT1, NOL11, NOP53, NPLOC4, NR4A1, NSMCE2, NT5C2, NTN4, NUDCD3, NUP98, OBSCN, OGA, OGG1, OPHN1, OSBPL1A,
OSMR, OTUD5, P4HB, PACS1, PACSIN2, PAFAH1B1, PAIP2, PAN3, PAPPA, PARP4, PATJ, PBRM1, PCDH9, PCED1B, PDE10A, PDE1C, PDE4D, PDIA4, PDLIM5, PDSS2, PDXK, PER2, PHC3, PHF20, PHLDB2,
PHYKPL, PIBF1, PIK3C2A, PKN1, PLAUR, PLCB1, PLD3, PLD5, PLEKHA5, PLEKHH2, PLPP1, PLPP3, PMEPA1, PNRC1, PPFIBP1, PRKCSH, PROS1, PRTG, PSD3, PSME3IP1, PTK2, PTPN4, PTPRM, PTPRN2, RAB1A,
RAB27B, RAB2B, RAB40B, RAB7A, RABEPK, RAI1, RALGAPA2, RALGAPB, RANBP17, RAP1B, RAP1GAP2, RASAL2, RB1CC1, RBBP8, RBFOX2, RBM39, RBMS1, RCOR3, RELB, REPS1, RETREG3, RHOA, RHPN2, RICTOR, RILPL1,
RIOK3, RNF10, RNF115, RNF213, RORA, RPL12, RPL32, RPL37, RPL5, RPS18, RPS21, RPS6KC1, RPS7, RRAGB, RRBP1, RSRP1, SAMD4A, SAP130, SATB2, SCAMP1, SCFD1, SEC31A, SELENOS, SEMA3C, SETX,
SF3B1, SGMS1, SH3D19, SHANK2, SIN3A, SIPA1L1, SKIL, SLC22A3, SLC23A1, SLC25A37, SLC2A13, SLC41A2, SLC5A11, SMAD2, SMARCA4, SMARCC1, SMARCD1, SMC5, SMG6, SMIM14, SMOC1, SMOX, SMU1, SMYD3, SNAP25,
SND1, SON, SP3, SPAG9, SPG11, SRFBP1, SSH1, ST8SIA4, STOM, STX5, SUCLG2, SUPT5H, SVIL, SYAP1, SYNE2, SYT17, TACC1, TANC2, TBC1D2B, TBC1D8, TBCK, TBK1, TCF25, TCP11L1, TFPI,
TGFB2, TGFBI, TGFBR1, TGFBR2, THSD4, THSD7A, TIPARP, TM2D1, TM4SF20, TMEM41B, TMF1, TMOD3, TMSB10, TNFAIP8, TNFRSF10B, TNFSF15, TNKS2, TNPO3, TNRC6B, TOR1AIP1, TP63, TPM1, TPM4, TRA2A, TRAM1,
TRAPPC9, TRIM44, TRIO, TSC22D2, TSPAN14, TSPAN15, TTC17, TTC19, TTC3, TXNRD1, UBA2, UBAP2, UBE2D2, UBE2E1, UBE2G2, UBE2H, UBE2Z, UBE4B, UBXN2A, UGGT1, UGGT2, ULK2, UNC13B, USP34, USP36,
UTY, VCAN, VCL, VEZT, VPS13A, VPS13B, VTA1, WDR20, WDR59, WSB1, XPR1, XRCC5, YWHAG, YWHAQ, YWHAZ, ZBTB20, ZBTB38, ZC3H8, ZER1, ZHX2, ZNF280D, ZNF609, ZNF638, ZNRF3, ZZZ3

Down-regulated or lower (499):
MDN1, VPS54, RBM47, EIF4B, BNIP2, MLEC, RPLP1, TP53, STAT1, PPARG, TUBA1B, PRR11, PHB2, ANXA4, RTF1, SYNRG, GCLM, ZRANB3, RAB3GAP2, ANKRD11, CLU, LRBA, PRKDC, TAGLN2, LAMP2,
MSH3, PCBD2, SCAF11, YWHAB, CENPE, CRK, CTSD, DTL, MAPKAP1, LURAP1L, CBFA2T2, STIL, SERPINE1, TNFRSF10A, ABI1, HSP90AB1, ZNF652, BMPR1A, ARID4B, CLTC, ACBD3, RPL39, MED13L, SLC35F3, FOXK2,
TRAPPC8, BLTP2, WDPCP, SQSTM1, SAP30BP, LUC7L3, GPX2, CELSR1, ARHGAP11B, MKI67, S100A6, USP15, DGKH, PTPN12, ABL1, PICALM, ZNF780B, STK24, YARS1, TRIB3, HGD, ATP1B1, DNPEP, ZKSCAN1, SNRPD2,
ALDH1A1, CHCHD2, ALDH3A1, GRAMD1B, TMEM245, CCDC47, KANSL1, LOC112694756, SAE1, SETBP1, STAT3, AHNAK2, GAPDH, GPAT3, TRIM28, ATAD2B, ZNF367, SERINC5, PROC, CNTLN, EGFR, TMED3, ZFR, ARHGAP5, USP47,
ZNF787, DYRK1A, ANXA1, ARID1A, GPHN, RAD51B, GOLGA4, PTGES2, PRKD2, RFWD3, UBE2G1, PHF21A, USP9X, SYT1, PUM2, SMAD3, ITM2B, PRDX1, SARS2, RARB, TOP2B, GSPT1, NEDD4L, RUVBL2, MYOF,
PARD3B, TNRC18, LAMB1, BRAF, ANXA2, MYADM, SLC6A6, DFFA, KRT18, WDR62, ARHGDIA, EP300, SLC1A5, ELMOD3, RASA2, TMCC1, BICDL1, MYO1E, PDE3A, KIAA0930, CORO2A, HSPA5, TCF20, TALDO1, ILRUN,
GPRIN3, PTEN, ATP13A3, PAPOLA, ZNF618, CCDC88A, VPS53, RPS16, EXOC4, SPTBN1, GTF2A2, BRCA2, RBM15, FLNA, CEP170, HIF1A, FBL, EFNA5, SMIM44, HSDL2, ATP11C, MGST1, MLH3, TRAP1, STRBP,
RAD21, TPM3, AHCYL1, ALKBH5, ADAM10, NAA25, SEPTIN9, PKM, TBC1D15, SLC35B4, KMT2D, PRKCA, BICD1, FAF1, PHGDH, PTPRJ, JPT1, WWOX, CTTN, UGDH, CACNA2D1, RBL1, TBC1D4, SLC35F5, H2AC6,
ASPH, PTBP2, TSPAN4, GNPDA1, CLIP1, HNRNPA2B1, CTSB, CPNE4, FLNB, ZNF260, LRP6, DST, N4BP2L2, PFN1, WWC1, RPL4, VPS72, MAP3K13, UBL4A, NRF1, RPH3AL, COX5B, CDC42BPA, SYNGR2, CCDC18,
ARHGAP17, ENO1, RPS14, NUP155, PIGU, RRAS2, MELK, REV3L, HSPA4, PDE4B, PAICS, ACTR2, RPL37A, ACTR3, PHIP, KIDINS220, ROCK1, CDC50A, LPCAT3, ASCC1, KIF2A, MUSK, INO80, SLC4A7, EMC7,
KPNA4, SMC4, POLR2L, NSD1, SLC7A5, SLC47A1, NFE2L2, NQO1, SCD, CORO1B, CAPNS1, MLLT3, COMMD1, RSL1D1, TBC1D5, CMIP, ZNF106, STAU1, PTGR1, XPO1, EPHX1, SIPA1L3, PTMS, THOC2, BDP1,
CENPF, IGFBP4, HSPBP1, INTS8, PKN2, GNB1, MTMR3, RNGTT, EGLN1, IGF2BP1, CANX, UXS1, SUPT16H, XRN1, EFL1, ATXN1, BTBD1, KCNT2, FADS2, S100A4, TNS3, EIF4G3, CALR, CLASP2, SRRM2,
VDAC1, TUBB4B, TLR6, PHF3, ABCC4, RBM26, MKLN1, KRT8, ARL6IP5, JUP, ABCC1, ALG8, ABTB2, MYO18A, AP1S3, MAP2K4, MAML3, PCDHB16, VKORC1L1, FCF1, KIF18B, POLR3C, TIA1, MEGF9, CBX5,
KDM3B, TOP2A, UBC, HECTD1, KRR1, EIF3A, RAB10, AKR1C2, KPNA6, MYO5C, PRSS23, SPNS1, OLA1, TASOR2, DDX3X, ASPM, ABCC2, NEO1, TKT, RPTOR, CEMIP2, SLC16A5, SCAI, UBR1, RAPGEF1,
USP48, DLG1, AFF1, CNNM2, CAPN2, SLC3A2, MPRIP, FIGN, CUX1, CD44, KRT81, NRIP1, FRYL, WDHD1, BRAT1, AKR1B10, PPM1H, MAGI3, KANK1, ECPAS, AARS1, LHFPL2, EIF3K, PHACTR4, CEP350,
STRN3, BRCA1, SLC25A2, DYNC1H1, PIAS1, NOL10, EEIG1, PRKAR2A, PPIB, AP2S1, SETD5, POGZ, VAC14, PCYOX1, LPIN2, DOCK5, CEACAM6, NCOR2, CELF1, SPIDR, FARS2, AFTPH, LMAN1, ACBD5, SNRPB,
ATRX, KPNB1, MTCL2, IGSF11, SEMA4B, EIF2AK2, MCM4, POLK, IL13RA1, GIPC1, RPL3, SSH2, TMEM33, ACTN4, PSMD1, CCT7, OSBPL9, NFX1, FTL, COL26A1, ABHD12, COX7C, PRRC2C, PALLD, PPP2R2C,
POTEF, PNPT1, R3HDM1, LSM14A, GPC6, HSP90B1, RGS20, TRPM7, GLG1, TATDN1, FTH1, DIS3L, USP32, KLHL22, BLM, NUCKS1, AKR1C1, MFGE8, RPL6, KIFBP, PPP4R1, MDM2, LRRFIP1, KMT2A, TPI1,
NPAS2, OST4, KARS1, RPS17, CNNM1, SERINC3, USP8, CSNK2A2, LY6E, IQGAP1, MYO10, MINK1, SRPK1, NCAPD2, ZNFX1, DOCK1, NRCAM, SRRM1, TOP1, CTBP2, ATP2B1, VMP1, HECTD4, RTN4, AKR1C3,
TLK1, TAOK1, ATP1B3, BABAM2, KTN1, PPP1R12A, TMPO, TBX18, NUP205, CCDC137, WDFY1, R3HCC1L, HSPD1, S100A10, PSPH, GOLM1, AKAP10, TTL, CPEB3, TIAL1, HSP90AA1, DIAPH2, PTPRG, CHORDC1

Gene list: A549 G007-LK 10NM 72H
